# C1orf35

Organism: Homo sapiens
Source: CM4AI KOLF21J CRISPRi Gene Perturbation Atlas, Harmonizome

Up-regulated genes (228):
NPIPA8, ASH1L, HBG1, PLLP, CLRN1, LPAR5, DTX4, LAPTM5, RAB40AL, NOTCH2NLB, S100A5, OR56B2, MEIG1, ZNF397, PIGH, SERPINA12, PRR29, POU2AF1, SPDYE6, LOC107986837, ZNF385D, FGD2, TPH1, MYZAP, ANKRD44,
TDRD1, GABRA6, TDRD9, OAS2, WNT8B, GLUD2, H4C14, UBAP1, TAS2R5, LRTM3, AKR1D1, SRD5A2, GDPD3, ABCG8, TCF21, RPEL1, KMT2A, PNMA6F, FAM177B, CFAP65, PRRC2A, RPA2, CEACAM19, GIPC3, CD5,
DNAI7, VCX3A, ZNF28, NKX6-2, SLC7A13, TAS2R43, CCR3, GALNT18, KLHL41, PRB1, OASL, LYZL1, UPF1, RSPO3, PROP1, TRMT1L, ISL1, PRR20G, SP7, IL1B, OR2J2, NDP, ADAM23, GLP2R, JCHAIN,
CTSF, CLDN5, NTN3, GJA3, VWA7, EVPL, USP21, TMEM132C, F8A3, NR1I3, NPIPA3, YY1AP1, SLC4A1, CLRN2, LOC124902436, SIX3, HSD17B13, PCDHAC1, H2BC14, KCNK3, ABCA10, CST7, AMMECR1, POU3F2, HSPB9,
KRABD1, OXGR1, AGR2, PYHIN1, TERF2, CLEC2A, WNT8A, TFAP2B, ZPLD1, DMRTC1, CFAP141, PRDM12, GNRH1, PDCD2L, FOXC2, SLC25A47, COMP, ASCL1, RRAD, SLC36A2, CFDP1, MPV17L, MORN5, ACE2, DLK2,
PHACTR3, SIRPB2, TREML1, CELA2A, PIP, WFDC9, COX4I1, RNASE10, LANCL3, BLM, CDC7, WNT10B, C16orf78, NAT2, CD80, MYO7B, EPO, TIFAB, SMIM31, PRKCE, IL1RN, TREML4, DHRS7C, CIMIP3, DRGX,
TBC1D22A, USP6, NCBP1, ZNF556, ALDH3A1, KIF2B, RGS20, KRT23, HBG2, PSG8, NEU4, TRIM31, AKNAD1, STRA8, COX8C, ZSCAN5B, SOSTDC1, DENND1B, CKAP5, ENPP6, IFNE, TBX1, CFAP299, ZNF37A, SLURP2,
FCMR, MYEOV, DCTN6, TMC2, S100A14, CER1, UBR4, ERVW-1, HMX3, TSSK1B, KRT80, PDIA2, ANXA10, BTN1A1, KRT20, H1-6, GPAT2, SPMAP2L, NT5DC1, ABCA8, ECE2, PHOSPHO1, EIF3E, TTLL8, CLEC3A,
CDCP2, PADI6, H2BC15, CCL19, GMNC, GCSH, GC, CHRFAM7A, TBX18, GRAP, RAB27B, KLHL3, DHX58, DBH, PDYN, KRT81, ERICH6B, IBSP, HMGCLL1, CCNE1, PCDH20, KCND3, FOXG1, HS3ST4, ST18,
MOBP, OPALIN, YEATS4
